Gene set: PICALM
Species: Homo sapiens
Database: Harmonizome dataset CM4AI KOLF21J CRISPRi Gene Perturbation Atlas
Description: phosphatidylinositol binding clathrin assembly protein. This gene encodes a clathrin assembly protein, which recruits clathrin and adaptor protein complex 2 (AP2) to cell membranes at sites of coated-pit formation and clathrin-vesicle assembly. The protein may be required to determine the amount of membrane to be recycled, possibly by regulating the size of the clathrin cage. The protein is involved in AP2-dependent clathrin-mediated endocytosis at the neuromuscular junction. A chromosomal translocation t(10;11)(p13;q14) leading to the fusion of this gene and the MLLT10 gene is found in acute lymphoblastic leukemia, acute myeloid leukemia and malignant lymphomas. The polymorphisms of this gene are associated with the risk of Alzheimer disease. Multiple alternatively spliced transcript variants encoding different isoforms have been found for this gene. [provided by RefSeq, May 2011] (NCBI Entrez Gene Database, 8301)
Set type: gene perturbation
Association: gene-gene perturbation associations by differential expression of gene A following perturbation of gene B
Measurement: gene expression by RNA-seq

Increased expression (228):
PDILT, FGL1, GFRA3, PGBDF, ABHD16B, SIRPB1, CCL1, FFAR4, CSTL1, LYVE1, SPINK4, CD19, SERPINA12, SIX3, RNF17, MYBPHL, PDE6C, TNFRSF13B, LRRD1, COLEC10, MS4A4A, SERPINA11, SLC16A8, SSTR5, MYOM2,
PNOC, TBATA, JCHAIN, ATP1A4, CHRNB2, MAS1, CCDC87, PRSS22, DHRS9, OCSTAMP, CLEC5A, TTLL8, GIMAP1, ARSF, SP7, UNC45B, PRICKLE4, RGPD3, KCNE1, CRH, CPB2, SOST, LOC124900192, ANGPTL8, ARX,
ST6GALNAC1, GPX5, UNC5CL, OR6C68, ADRB1, BDKRB2, ATP4B, GPRASP3, CALHM5, CGB3, LRTM3, SPATA31H1, ADAMTSL4-AS2, NOTCH2NLB, PRRT1B, CFAP97D2, CTXND1, TEX13C, DUSP29, F5, GATA3, OSTN, CALCA, CLIP4, GHSR,
PTGDR2, ARL5C, KLHL31, KLHL33, PCDHA2, FOXD2, IL5, TLR8, BHLHA9, MSGN1, DYNAP, FGFBP2, ABHD15, KCNT1, C1QTNF9, ZNF257, TBX5, GZMK, LIPF, TEKT2, PTPN22, IGFBP1, FNDC8, KCNV1, C10orf120,
RGCC, GBA3, TF, CFH, ESAM, KRT15, PLA2G12B, NT5C1B, HSPB9, DBX2, CSF3R, TCEA3, ZNF541, CLDN34, BAHCC1, ENTPD2, CCDC27, EGR3, MAB21L2, ALDH3B1, SLC6A12, EPGN, PLET1, FAM135B, SCML4,
ASTL, ZC3H11D, AQP7, CHIT1, CERKL, NOBOX, TMEM156, GPRC5D, CXorf58, NPY2R, CIB4, C10orf90, GOLGA8M, ZNF396, PHACTR3, GALNT5, DKK2, PASD1, IRX4, ANKRD30B, RBP4, CCNA1, POU4F1, NCAPH, CD3D,
TRPM1, NYX, GLT6D1, PRAP1, CARNS1, DUOXA1, PLA2G2A, ASAH2, TRIM72, GDF5, BRINP3, PPFIA1, OGFOD1, CRIM1, TSBP1, IGFBP5, GRM2, FGF16, RNF187, ACTL6B, FAM89A, EIF2S1, TMPPE, SIDT1, DCDC2B,
SBSN, MPPED1, HORMAD2, CCDC68, SPTBN5, KCTD21, CYP2J2, EPHA5, TP53BP1, TMEM35B, SH3RF3, STKLD1, JADE1, ZNF175, UGT8, GNGT1, SPINK6, PCDHGA4, PKP1, SHISAL2A, FCER1G, EGFL6, SLC19A3, ZFP2, BEND4,
AKAP14, LARGE2, EAF1, SQLE, RPLP0, HERC2, ASCC3, TDRD1, ZNF430, NUDT22, ZNF221, LFNG, BEX3, ADCY1, ZNF211, NDUFAF4, CALM2, EEA1, MRS2, ZNF850, PPP1R2, DDX42, LPCAT2, BEX4, ASB1,
FHOD1, PABPC4L, RNF213

Decreased expression (111):
NOVA1 USP20 CEL COL8A1 ALDH8A1 SCIN PITX3 GPD1 NLRP3 GALNT9 ZAR1L MT1F LY6K ITIH2 SLC22A16 ARHGDIG ARHGDIB HHEX PVRIG GNLY DGAT2L6 SERF1A TTLL2 FABP12 SYCE3
FMO3 DEFB131B ZCCHC12 SLC11A1 KLK5 CFAP47 TNR PLSCR2 ANKS4B SMIM45 KLK7 KCNA7 MUC16 DERPC SCLY MARCHF10 SACK1G RBBP8 PCDHGB7 KRTCAP3 KIRREL3 ZNF225 COL4A2 SHOC1 STRA6
PABPC4 TAC4 KDM1B ANAPC10 SH3RF2 RALB PIK3C3 ELAVL3 PIERCE2 SRPX SPTBN2 ATAD3A KYAT1 VPS50 KDM3B KCNJ10 TMC6 PKLR HTR2B FNDC3A ZNF668 BCO2 CRIP2 SHD CERS5
HTR2C FAM53A ELF4 GCNT4 RTL10 TMEM184A DEPDC7 C19orf73 INKA1 PIK3CD PCDHA5 ABTB1 P2RX7 RPP25 ZNF581 AMACR C19orf44 CUL9 CHRNA4 OAZ3 VWA5B1 PI4KB NECAB3 COLQ TBC1D22B
AHI1 LRP3 CTDSPL2 LAT2 NXT2 SLC9A7 LIPE SLC26A6 FBXO36 YARS1 CKAP2L
